# Dimethyl fumarate_C32

Organism: Homo sapiens
Source: Harmonizome dataset Tahoe Therapeutics Tahoe 100M Perturbation Atlas
Set type: drug perturbation
Association: gene-drug perturbation associations by differential expression of gene following drug perturbation
Measurement: gene expression by RNA-seq

Dimethyl fumarate perturbation in C32 cell line (Tahoe Therapeutics)

Increased expression (100):
FN1 HIVEP3 VGF IGFBP3 NDRG1 LEF1 P4HB HSP90B1 ENO1 PDIA3 TANC2 MDM2 IGF1R KIRREL1 ESYT2 TNNC1 STOM CD109 SFTPA2 TMEM178B MAML3 LDHA FBXO7 AGAP1 FYN
SSBP3 ENO2 RBPJ UBE2H HLA-B HILPDA PDIA4 CHSY1 ZMIZ1 MON2 NAV2 ASPH ATP1A4 PTMA ITGA3 PTPN12 CLMN RAD51B APLP2 ATXN1 PPFIBP1 RPL3 TANC1 SRRM2 CTNNA1
ABTB2 CPEB2 ITPK1 PLA2G4A UBR5 MBNL2 RNASE12 ST3GAL6 GANAB COPA BABAM2 SPTBN1 MIDEAS RBFOX2 KMT2C EEF1A1 GULP1 JARID2 CANX NRIP1 MACF1 SPARC SPRED1 RNF150 SPSB1
YWHAG PLOD1 RBMS3 TAF15 FMNL2 PYGB PPME1 MICAL3 PHF21A ITGB3 REV3L PTPRM GPHN RNF213 SEPTIN9 ERBIN DST VMP1 POLR2A CEP250 FLNA GNPDA1 MCL1 PTK2 VGLL4

Decreased expression (100):
GAPDH, VIM, MT2A, IFI16, ERO1A, NUCKS1, SERPINE2, ACTG1, KMT2E, MKLN1, PABPC1, SCD, ARL6IP1, DDIT4, IER3, IGFBP5, LOC102724023, FRMD4A, TMTC2, MT1X, RPLP1, RLF, S100A6, NIPBL, S100A9,
CPED1, ARPC1B, RHEB, MAGI2, YBX3, RPLP2, KDM3A, SLC25A36, RPS19, NPAS2, SCFD2, NAV3, SEPTIN7, CTTNBP2, SLC2A3, PNRC1, ARIH1, IFRD1, TPD52, RPL30, RPLP0, RPS3, EGR1, NEDD4L, DYRK1A,
NPR2, MTPN, ITPR1, RRBP1, CAMSAP2, NAP1L1, IL1RAP, EHBP1, RAD21, RPS12, NOP58, FMN1, MARCKS, RPL26, RUNX1, PJA2, ANXA2, HSP90AA1, IFITM3, RAB7A, IFITM2, WSB1, GNAS, LGALS1, HMCN1,
MAP4K5, RICTOR, DENND1A, RPL18, UGP2, RNF19A, RPL8, RPL12, AKAP12, FAM162A, ZMYND8, ATF6, RGS2, YWHAE, RPL23, SPDYA, TPR, TAS2R14, PUM1, TAGLN2, ST13, ABL2, RPL19, KCNQ5, SEM1
